Set: Learned Helplessness Synapse Related GSE102965 2
Species: Mus musculus
Database: Enrichr library RNAseq Automatic GEO Signatures Mouse
Study: GSE102965
Set type: genes differentially expressed between conditions of a GEO RNA-seq study

Up-regulated or higher (250):
5730455P16Rik, Abcb7, Acsl4, Actr2, Adam10, Akap5, Alcam, Anp32e, Ap1s2, Appbp2, Arhgap5, Atp6v1c1, Azin1, B3galt2, Bcl2, Bhlhb9, Bmpr2, Bnip3, Bpnt2, C1galt1, Cab39, Cacybp, Camk2n1, Camk4, Canx,
Cbx3, Ccdc186, Ccng1, Ccnh, Cd164, Cdc50a, Cdkn1b, Cep19, Cert1, Chl1, Chordc1, Chrm2, Cnbp, Cnot7, Cops2, Cpeb2, Crebrf, Csde1, Cul3, Cyb5b, Cyld, D3Ertd751e, Dcp2, Dcun1d1, Ddx6,
Dnajc3, Dnm1l, Dpy19l1, Drd1, Dynlt3, Eef1g, Eeig2, Eif3j2, Eif5a2, Elapor2, Elavl4, Eloc, Elovl4, Emc7, Enpp1, Epm2aip1, Ermn, Esf1, Etnk1, Fam171b, Fam199x, Fam81a, Fgf12, Gabarapl2, Gabra1,
Galnt1, Glrb, Gls, Cycs, Gm13394, Gm13835, Gm14760, Gm16331, Gm16485, Gm2223, Gm2316, Gm7309, Gm8809, Gm9797, Gnai1, Gpr88, Gprin3, H1f2, Hmgcs1, Homer1, Hprt1, Hs6st2, Hsp90aa1, Hsp90b1, Hspa4,
Hspa4l, Hspd1, Hsph1, Idi1, Itch, Itfg1, Itgav, Kbtbd2, Kcnv1, Kif5b, Klf6, Klhl9, Kpna1, Kpna3, Dld, Leprotl1, Lims1, Lin7c, Lmbrd1, Lmbrd2, Lpgat1, Lrrc58, Lrrtm2, Lyz3, Marchf6,
Mbnl1, Micu3, Mmut, Mospd1, Mtpn, Mzt1, Naa30, Nap1l1, Nap1l5, Ncoa7, Ndfip2, Nek7, Nlrp12, Nol4, Npepps, Nr3c1, Nufip2, Nxt2, Ociad1, Oga, Ogfrl1, Osbpl8, Ostm1, Pafah1b1, Paip1,
Pak3, Pals1, Pbx1, Pcmtd1, Pdcd10, Pdcd6ip, Pgm2l1, Phip, Pik3r3, Pja2, Pak1, Plekhg3, Ppid, Ppm1k, Ppp1r2, Ppp3cb, Ppp3r1, Prkacb, Prkci, Psd3, Pten, Ptges3, Ptp4a1, Rab18, Rab21,
Rab27b, Rab5a, Rab6a, Rab8b, Rala, Ramac, Rap1b, Rc3h1, Reps2, Rgs4, Rimbp2, Rlim, Rmnd5a, Rnf152, Rnf217, Ro60, Rock2, Rtn4, Sacm1l, Scoc, Sec62, Sec63, Selenot, Sema3e, Serinc1,
Serpini1, Slc30a4, Slc4a10, Smarca5, Smim10l1, Smim13, Spred1, St13, Sucla2, Suz12, Sv2b, Synj2bp, Sypl1, Syt4, Sytl2, Tax1bp1, Tcea1, Thrb, Tlcd4, Tm9sf3, Tmem106b, Tmem135, Tmem170b, Tmem229a, Tmem278,
Tmem33, Tmx3, Tmx4, Top2b, Trak2, Trim23, Trim25, Trim59, Tspyl5, Ttbk2, Ttc3, Ttll7, Uba6, Ube2n, Ube2v2, Ugcg, Vcpip1, Vps13a, Vxn, Xiap, Xpo1, Yy1, Zc3h11a, Zdbf2, Zfp24

Down-regulated or lower (250):
Chid1, Gkn3, Gm5108, Fam53a, Gm4202, Glis3, Flnb, Ccnjl, Shank1, Ablim3, Cplx2, Psd, Ndufb2, Ptms, Brpf1, Ncor2, Slc11a2, Itgam, Gm9821, Grm2, Cic, Hnrnpl, Fbxo27, Foxk1, Zfp512b,
Alg12, Bcl9l, Kifc2, Mov10, Klf13, Celf3, Dennd6b, Gm18186, Gm11225, Pik3r5, Prpf40b, Dpysl4, Cacna1h, Bmp1, Pot1b, Mapk8ip3, Grik4, Mrtfa, Rapgefl1, Arhgap39, Sgsm2, Tyk2, Wipf3, Grin1, Rogdi,
Prokr2, Smyd5, Usp17la, Cabin1, Cdk10, Otof, Lime1, Tmem82, Slc66a2, Slc25a42, Pgbd5, Pcsk5, Rfx1, Anks6, Or10h5, Leng8, Slc44a2, Abcc8, Dvl2, Arhgef1, Trrap, Pdlim7, Cc2d1a, BC035947, Iqce,
Tspoap1, Mylk4, Spata22, Cxcl15, Anxa11, Gse1, Cd300lg, Rexo1, Cdan1, Plekhg5, Abcc10, Slc39a2, Tnfrsf25, Camk2b, Rnf207, Iqsec3, Alkbh6, Rpl10a, Pitpnm2, Dhx33, Orai2, Syt7, Dazap1, Tifab, Agap2,
C4b, Shisa7, Recql4, Med12, Gm45140, Actn2, Sytl4, Cimip5, Ttc13, Ncf1, Epha10, Plxna3, Tfe3, Dtx3, Sidt1, G430095P16Rik, Slc52a2, Grip2, Zc3h3, Ca7, Slc33a2, Snx31, Kmt2b, Kmt2d, Kcnc3, Pnpla7,
Trmt2a, Dot1l, GM26602, Slc25a20, Sbf1, Dscc1, Plod1, Spns2, Agrn, Ryr1, Dgkz, Ptk6, Hdac7, Phxr4, Eps15l1, Csmd2, Ksr1, Il18rap, Fbrs, Cfb, GM10172, Btbd9, Wdr97, Tnrc6c, Clcn2,
Sh3glb2, Mllt6, Txk, Gm5590, Capn12, Ablim2, Gm43730, Thbs3, Prss30, Ccl21a, Elmo3, Igfbp4, Dagla, Tnip2, Cep131, Gm17906, Syngap1, Trim75, Rreb1, Gm4034, Speg, Lrat, Mast3, Sfswap, Sh3rf3,
Gm11879, Galnt17, Cnot3, Dvl3, Ppfia4, GM11518, Crtc1, Inpp5j, Med15, Adamts17, Faah, Fat4, Camkk1, Pycr1, Gm6733, Pycard, Gmppa, Serpina10, Bpifc, Calm3, Lmtk3, Mst1, Snrnp70, Gm6214, Zmym3,
Ppp4r1l-ps, Gm12341, Camk2a, Crlf1, Slit1, Grin2c, Gm15725, Cip2a, Zfp865, Flna, Coro7, Iqsec2, Hrc, Sipa1l3, Golm1, Nphp4, Olfml2b, Thpo, Gm5559, Anks3, Slc60a2c, Serpine1, Numbl, Gm14444, Tchp,
Neurod2, 4933407L21Rik, Zfp446, Bambi, Pkd1, Dcaf15, Cdk6, Gm7367, Cdnf, Adgrb2, Trem2, Ntng2, Fyco1, Trp53, Gm16581, Gm15074, Fam241b, Cherp, Dgka, Fam163b, AC182748.2, Rnf126, Ccbe1, Mlph
